Gene list: CRCGN012_HEPG2_24H:O15
Species: Homo sapiens
Database: Harmonizome dataset Carcinogenome Chemical Perturbation Carcinogenicity Signatures
Description: cyclopentanone oxime 10.3 um perturbation at 24 h in HEPG2 (Carcinogenome)
Set type: small molecule perturbation
Association: gene-small molecule perturbation associations by differential expression of gene following small molecule perturbation
Measurement: gene expression by L1000 assay

Increased expression (36):
- PEX11A (peroxisomal biogenesis factor 11 alpha)
- PPARG (peroxisome proliferator activated receptor gamma)
- MYLK (myosin light chain kinase)
- MINDY1 (MINDY lysine 48 deubiquitinase 1)
- CASP2 (caspase 2)
- GSTZ1 (glutathione S-transferase zeta 1)
- STK10 (serine/threonine kinase 10)
- GPER1 (G protein-coupled estrogen receptor 1)
- P4HTM (prolyl 4-hydroxylase, transmembrane)
- CHMP6 (charged multivesicular body protein 6)
- RPL39L (ribosomal protein L39 like)
- LOC122526780 (uncharacterized LOC122526780)
- CEBPZ (CCAAT enhancer binding protein zeta)
- LYN (LYN proto-oncogene, Src family tyrosine kinase)
- SOCS2 (suppressor of cytokine signaling 2)
- ADAM10 (ADAM metallopeptidase domain 10)
- ZNF589 (zinc finger protein 589)
- PTK2 (protein tyrosine kinase 2)
- DIPK1A (divergent protein kinase domain 1A)
- NPDC1 (neural proliferation, differentiation and control 1)
- KIF5C (kinesin family member 5C)
- RRS1 (regulator of ribosome synthesis 1)
- NEK2 (NIMA related kinase 2)
- IKBKE (inhibitor of nuclear factor kappa B kinase subunit epsilon)
- HOOK2 (hook microtubule tethering protein 2)
- NSDHL (NAD(P) dependent 3-beta-hydroxysteroid dehydrogenase NSDHL)
- NIT1 (nitrilase 1)
- INTS13 (integrator complex subunit 13)
- CHEK2 (checkpoint kinase 2)
- ZNF232 (zinc finger protein 232)
- PRPF39 (pre-mRNA processing factor 39)
- HSPA1A (heat shock protein family A (Hsp70) member 1A)
- CTNNB1 (catenin beta 1)
- ZMYM2 (zinc finger MYM-type containing 2)
- EVL (Enah/Vasp-like)
- TBL1XR1 (TBL1X/Y related 1)

Decreased expression (27):
- PCNA (proliferating cell nuclear antigen)
- CCNB2 (cyclin B2)
- LDHD (lactate dehydrogenase D)
- PECR (peroxisomal trans-2-enoyl-CoA reductase)
- CASP7 (caspase 7)
- LRPAP1 (LDL receptor related protein associated protein 1)
- HSD17B11 (hydroxysteroid 17-beta dehydrogenase 11)
- EGF (epidermal growth factor)
- WASHC4 (WASH complex subunit 4)
- ST6GALNAC2 (ST6 N-acetylgalactosaminide alpha-2,6-sialyltransferase 2)
- MAPK13 (mitogen-activated protein kinase 13)
- GTPBP8 (GTP binding protein 8)
- SNX11 (sorting nexin 11)
- RPIA (ribose 5-phosphate isomerase A)
- GNAS (GNAS complex locus)
- ADI1 (acireductone dioxygenase 1)
- TARBP1 (tRNA guanosine 2 -O-methyltransferase TARBP1)
- EIF5 (eukaryotic translation initiation factor 5)
- GDF15 (growth differentiation factor 15)
- CD58 (CD58 molecule)
- ICAM3 (intercellular adhesion molecule 3)
- FBXL12 (F-box and leucine rich repeat protein 12)
- SH3GL1 (SH3 domain containing GRB2 like 1, endophilin A2)
- S100A12 (S100 calcium binding protein A12)
- PRDM4 (PR/SET domain 4)
- FBRS (fibrosin)
- ATP6V1D (ATPase H+ transporting V1 subunit D)
